Set: Lidocaine (hydrochloride)_NCI-H2030
Species: Homo sapiens
Database: Harmonizome dataset Tahoe Therapeutics Tahoe 100M Perturbation Atlas
Description: Lidocaine (hydrochloride) perturbation in NCI-H2030 cell line (Tahoe Therapeutics)
Set type: drug perturbation
Association: gene-drug perturbation associations by differential expression of gene following drug perturbation
Measurement: gene expression by RNA-seq

Increased expression (100):
MT2A MYH9 RPL3 PITPNC1 WWOX HSP90AB1 DYNC1H1 PLEC AKAP12 HIVEP2 FLNA PM20D1 TM4SF1 SAMD4A ANKRD11 LOC112694756 EEF2 DOCK5 HSPA8 FAM107B SPTBN1 ATXN1 GBE1 ANGPTL4 HNRNPH1
RPL23 TRIO DSCAM AGAP1 MCL1 BRD2 MACF1 TPT1 PPIA TBC1D8 SHANK2 MYOF AHNAK RPS12 BMP6 SMOC1 MSN ACTN1 ARIH1 TPM3 ATP11A AGO2 SLC38A2 FNDC3B FLNB
USP34 TAF15 H1-4 POLR2A ZSWIM6 PFKP CYP24A1 ACTG1 HNRNPA1 RAD51B SFPQ DCAF8 APLP2 PKM GLS2 FHIT WAC HDLBP UBASH3B PFKFB3 PTPRJ TOP1 MT1X IMMP2L MAP4K4
SOD2 AHNAK2 CTBP2 PDE10A SNRNP200 RABGEF1 RNF213 MGAT5 RPL31 SEPTIN9 INTS6 RPS27A NNMT RPTOR H1-10 DNAJC5 SUPT6H IER3 CREBBP TPI1 NCKAP1 RPS18 SMAD3 NAP1L1 DOCK1

Decreased expression (100):
- TMSB10 (thymosin beta 10)
- TXNRD1 (thioredoxin reductase 1)
- ROBO2 (roundabout guidance receptor 2)
- IGF2 (insulin like growth factor 2)
- FTH1 (ferritin heavy chain 1)
- GAPDH (glyceraldehyde-3-phosphate dehydrogenase)
- FTL (ferritin light chain)
- ERO1A (endoplasmic reticulum oxidoreductase 1 alpha)
- TFPI2 (tissue factor pathway inhibitor 2)
- HSPA5 (heat shock protein family A (Hsp70) member 5)
- HSP90AA1 (heat shock protein 90 alpha family class A member 1)
- GRAMD1B (GRAM domain containing 1B)
- FGB (fibrinogen beta chain)
- NEGR1 (neuronal growth regulator 1)
- SLC2A3 (solute carrier family 2 member 3)
- IGFBP3 (insulin like growth factor binding protein 3)
- HDAC9 (histone deacetylase 9)
- SEMA3A (semaphorin 3A)
- S100A6 (S100 calcium binding protein A6)
- HSP90B1 (heat shock protein 90 beta family member 1)
- AHR (aryl hydrocarbon receptor)
- SLC38A1 (solute carrier family 38 member 1)
- PYGL (glycogen phosphorylase L)
- BICC1 (BicC family RNA binding protein 1)
- PTP4A1 (protein tyrosine phosphatase 4A1)
- CITED2 (Cbp/p300 interacting transactivator with ED-rich tail 2)
- SLC7A11 (solute carrier family 7 member 11)
- EGR1 (early growth response 1)
- RTN4 (reticulon 4)
- YWHAZ (tyrosine 3-monooxygenase/tryptophan 5-monooxygenase activation protein zeta)
- PFN1 (profilin 1)
- PLS3 (plastin 3)
- TPM4 (tropomyosin 4)
- PTMA (prothymosin alpha)
- ARL5B (ARF like GTPase 5B)
- HMGA1 (high mobility group AT-hook 1)
- ERBIN (erbb2 interacting protein)
- WDR43 (WD repeat domain 43)
- GPRC5A (G protein-coupled receptor class C group 5 member A)
- USP3 (ubiquitin specific peptidase 3)
- PABPC1 (poly(A) binding protein cytoplasmic 1)
- SCD (stearoyl-CoA desaturase)
- POTEF (POTE ankyrin domain family member F)
- RBM39 (RNA binding motif protein 39)
- CHN1 (chimerin 1)
- PFDN2 (prefoldin subunit 2)
- NAMPT (nicotinamide phosphoribosyltransferase)
- PAWR (pro-apoptotic WT1 regulator)
- KMT2E (lysine methyltransferase 2E (inactive))
- VIM (vimentin)
- NAV3 (neuron navigator 3)
- DGKD (diacylglycerol kinase delta)
- RPL35A (ribosomal protein L35a)
- MORF4L1 (mortality factor 4 like 1)
- RNF217 (ring finger protein 217)
- ETS1 (ETS proto-oncogene 1, transcription factor)
- KPNB1 (karyopherin subunit beta 1)
- ITGB1 (integrin subunit beta 1)
- EFNA5 (ephrin A5)
- MAP1LC3B (microtubule associated protein 1 light chain 3 beta)
- OSMR (oncostatin M receptor)
- ADGRG6 (adhesion G protein-coupled receptor G6)
- ALCAM (activated leukocyte cell adhesion molecule)
- BHLHE40 (basic helix-loop-helix family member e40)
- BMPR1B (bone morphogenetic protein receptor type 1B)
- CCNL1 (cyclin L1)
- NSUN6 (NOP2/Sun RNA methyltransferase 6)
- PRR16 (proline rich 16)
- SRGAP1 (SLIT-ROBO Rho GTPase activating protein 1)
- SERPINE2 (serpin family E member 2)
- ANKRD28 (ankyrin repeat domain 28)
- VEZT (vezatin, adherens junctions transmembrane protein)
- PPP3CA (protein phosphatase 3 catalytic subunit alpha)
- PDIA6 (protein disulfide isomerase family A member 6)
- RAD21 (RAD21 cohesin complex component)
- COXFA4L3 (cytochrome c oxidase associated subunit FA4L3)
- NCOA7 (nuclear receptor coactivator 7)
- IGFBP4 (insulin like growth factor binding protein 4)
- ZNF804A (zinc finger protein 804A)
- LMAN1 (lectin, mannose binding 1)
- KCNQ5 (potassium voltage-gated channel subfamily Q member 5)
- NUP58 (nucleoporin 58)
- MAML3 (mastermind like transcriptional coactivator 3)
- YBX1 (Y-box binding protein 1)
- TFPI (tissue factor pathway inhibitor)
- TFG (trafficking from ER to golgi regulator)
- THBS1 (thrombospondin 1)
- RNF145 (ring finger protein 145)
- AK1 (adenylate kinase 1)
- NPC1 (NPC intracellular cholesterol transporter 1)
- PTPN12 (protein tyrosine phosphatase non-receptor type 12)
- MAP3K20 (mitogen-activated protein kinase kinase kinase 20)
- RHEB (Ras homolog, mTORC1 binding)
- RASSF8 (Ras association domain family member 8)
- TBC1D19 (TBC1 domain family member 19)
- RBPJ (recombination signal binding protein for immunoglobulin kappa J region)
- TMEM123 (transmembrane protein 123)
- WBP11 (WW domain binding protein 11)
- CANX (calnexin)
- KLF7 (KLF transcription factor 7)
